# CRCGN015_HEPG2_48H:O20

Organism: Homo sapiens
Source: Harmonizome dataset Carcinogenome Chemical Perturbation Carcinogenicity Signatures
Set type: small molecule perturbation
Association: gene-small molecule perturbation associations by differential expression of gene following small molecule perturbation
Measurement: gene expression by L1000 assay

sulfallate 33.57 um perturbation at 48 h in HEPG2 (Carcinogenome)

Increased expression (9):
- TLR4 (toll like receptor 4)
- DNMT3A (DNA methyltransferase 3 alpha)
- GRB10 (growth factor receptor bound protein 10)
- TLR8 (toll like receptor 8)
- TREM1 (triggering receptor expressed on myeloid cells 1)
- LILRA6 (leukocyte immunoglobulin like receptor A6)
- CR1 (complement C3b/C4b receptor 1 (Knops blood group))
- ZFP69B (ZFP69 zinc finger protein B)
- FPR2 (formyl peptide receptor 2)

Decreased expression (5):
TM9SF3, DERA, RPS4Y1, PROM1, ALDH1A1
